Gene set: BRD-A15010982_10006350_A375_6.0_h_10.0_um
Species: Homo sapiens
Database: Harmonizome dataset LINCS L1000 CMAP Signatures of Differentially Expressed Genes for Small Molecules
Set type: small molecule perturbation
Association: gene-small molecule associations by differential expression of gene following small molecule perturbation
Measurement: gene expression by L1000 assay

Increased expression (82):
- 1060P11.3
- ADM (adrenomedullin)
- ARHGEF2 (Rho/Rac guanine nucleotide exchange factor 2)
- ASNS (asparagine synthetase (glutamine-hydrolyzing))
- ATF3 (activating transcription factor 3)
- CCL2 (C-C motif chemokine ligand 2)
- CCN1 (cellular communication network factor 1)
- CCN2 (cellular communication network factor 2)
- CHIC2 (cysteine rich hydrophobic domain 2)
- CLEC5A (C-type lectin domain containing 5A)
- CXCL8 (C-X-C motif chemokine ligand 8)
- DCN (decorin)
- DDIT4 (DNA damage inducible transcript 4)
- DHRS2 (dehydrogenase/reductase 2)
- DKK3 (dickkopf Wnt signaling pathway inhibitor 3)
- DNAJB9 (DnaJ heat shock protein family (Hsp40) member B9)
- EGR1 (early growth response 1)
- FEZ1 (fasciculation and elongation protein zeta 1)
- FNDC3B (fibronectin type III domain containing 3B)
- GADD45A (growth arrest and DNA damage inducible alpha)
- GADD45B (growth arrest and DNA damage inducible beta)
- GATA6 (GATA binding protein 6)
- GEM (GTP binding protein overexpressed in skeletal muscle)
- H1-2 (H1.2 linker histone, cluster member)
- H2AC6 (H2A clustered histone 6)
- H2AC8 (H2A clustered histone 8)
- H2BC12 (H2B clustered histone 12)
- H2BC12L (H2B clustered histone 12 like)
- H2BC5 (H2B clustered histone 5)
- H2BC6 (H2B clustered histone 6)
- H2BC9 (H2B clustered histone 9)
- HBEGF (heparin binding EGF like growth factor)
- HMOX1 (heme oxygenase 1)
- ICAM1 (intercellular adhesion molecule 1)
- IER3 (immediate early response 3)
- IGFBP3 (insulin like growth factor binding protein 3)
- IGHD (immunoglobulin heavy constant delta)
- IGHM (immunoglobulin heavy constant mu)
- IGL (immunoglobulin lambda locus)
- IL1A (interleukin 1 alpha)
- INHBA (inhibin subunit beta A)
- IRF7 (interferon regulatory factor 7)
- JCHAIN (joining chain of multimeric IgA and IgM)
- JUN (Jun proto-oncogene, AP-1 transcription factor subunit)
- JUNB (JunB proto-oncogene, AP-1 transcription factor subunit)
- KLF4 (KLF transcription factor 4)
- KLF6 (KLF transcription factor 6)
- MAFF (MAF bZIP transcription factor F)
- MCL1 (MCL1 apoptosis regulator, BCL2 family member)
- MPO (myeloperoxidase)
- MT1E (metallothionein 1E)
- MT1F (metallothionein 1F)
- MT1G (metallothionein 1G)
- NFKBIA (NFKB inhibitor alpha)
- NFKBIE (NFKB inhibitor epsilon)
- NR4A2 (nuclear receptor subfamily 4 group A member 2)
- NR4A3 (nuclear receptor subfamily 4 group A member 3)
- PDGFA (platelet derived growth factor subunit A)
- PDGFRA (platelet derived growth factor receptor alpha)
- PLAU (plasminogen activator, urokinase)
- PMAIP1 (phorbol-12-myristate-13-acetate-induced protein 1)
- PTGS2 (prostaglandin-endoperoxide synthase 2)
- RCAN1 (regulator of calcineurin 1)
- RELB (RELB proto-oncogene, NF-kB subunit)
- RFTN1 (raftlin, lipid raft linker 1)
- RGS16 (regulator of G protein signaling 16)
- RHOB (ras homolog family member B)
- SCG5 (secretogranin V)
- SCGB2A2 (secretoglobin family 2A member 2)
- SDC4 (syndecan 4)
- SERPINA3 (serpin family A member 3)
- SERPINA5 (serpin family A member 5)
- SLC38A1 (solute carrier family 38 member 1)
- SNAI2 (snail family transcriptional repressor 2)
- TFF3 (trefoil factor 3)
- TIPARP (TCDD inducible poly(ADP-ribose) polymerase)
- TNFAIP3 (TNF alpha induced protein 3)
- TNFRSF17 (TNF receptor superfamily member 17)
- VEGFA (vascular endothelial growth factor A)
- VTCN1 (V-set domain containing T cell activation inhibitor 1)
- XIST (X inactive specific transcript)
- ZFP36 (ZFP36 zinc finger CCCH-type)

Decreased expression (14):
AURKA, CCNF, COL5A2, CPVL, CYFIP2, DPYD, ERBB3, HSPA8, KIF14, NEFH, RPS11, SNX10, SORBS1, TBC1D16
